# Relugolix_A-427

Organism: Homo sapiens
Source: Harmonizome dataset Tahoe Therapeutics Tahoe 100M Perturbation Atlas
Set type: drug perturbation
Association: gene-drug perturbation associations by differential expression of gene following drug perturbation
Measurement: gene expression by RNA-seq

Relugolix perturbation in A-427 cell line (Tahoe Therapeutics)

Increased expression (100):
- SCD (stearoyl-CoA desaturase)
- NLGN1 (neuroligin 1)
- HSP90AB1 (heat shock protein 90 alpha family class B member 1)
- HSP90B1 (heat shock protein 90 beta family member 1)
- ASPH (aspartate beta-hydroxylase)
- VMP1 (vacuole membrane protein 1)
- NHSL1 (NHS like 1)
- ITGB1 (integrin subunit beta 1)
- PTMA (prothymosin alpha)
- MACF1 (microtubule actin crosslinking factor 1)
- CALR (calreticulin)
- SERPINB2 (serpin family B member 2)
- EIF4B (eukaryotic translation initiation factor 4B)
- PITPNC1 (phosphatidylinositol transfer protein cytoplasmic 1)
- ERC1 (ELKS/RAB6-interacting/CAST family member 1)
- TPM3 (tropomyosin 3)
- SPATS2 (spermatogenesis associated serine rich 2)
- IFIH1 (interferon induced with helicase C domain 1)
- WWOX (WW domain containing oxidoreductase)
- RRM2 (ribonucleotide reductase regulatory subunit M2)
- JMJD1C (jumonji domain containing 1C)
- TAF15 (TATA-box binding protein associated factor 15)
- ENO1 (enolase 1)
- HSP90AA1 (heat shock protein 90 alpha family class A member 1)
- ALDH1A1 (aldehyde dehydrogenase 1 family member A1)
- ASAP1 (ArfGAP with SH3 domain, ankyrin repeat and PH domain 1)
- EIF3A (eukaryotic translation initiation factor 3 subunit A)
- ERO1A (endoplasmic reticulum oxidoreductase 1 alpha)
- HSPA9 (heat shock protein family A (Hsp70) member 9)
- KDM4C (lysine demethylase 4C)
- ANXA1 (annexin A1)
- PCDH9 (protocadherin 9)
- YAP1 (Yes1 associated transcriptional regulator)
- AGAP1 (ArfGAP with GTPase domain, ankyrin repeat and PH domain 1)
- TFPI (tissue factor pathway inhibitor)
- CDC42BPA (CDC42 binding protein kinase alpha)
- KPNB1 (karyopherin subunit beta 1)
- TPM4 (tropomyosin 4)
- TBC1D5 (TBC1 domain family member 5)
- PRELID2 (PRELI domain containing 2)
- DLGAP1 (DLG associated protein 1)
- AKAP12 (A-kinase anchoring protein 12)
- LRMDA (leucine rich melanocyte differentiation associated)
- RPS27A (ribosomal protein S27a)
- IMMP2L (inner mitochondrial membrane peptidase subunit 2)
- DNAJC5 (DnaJ heat shock protein family (Hsp40) member C5)
- LRRTM4 (leucine rich repeat transmembrane neuronal 4)
- TMEM41B (transmembrane protein 41B)
- CANX (calnexin)
- PDIA3 (protein disulfide isomerase family A member 3)
- USP34 (ubiquitin specific peptidase 34)
- HSPA8 (heat shock protein family A (Hsp70) member 8)
- RPL3 (ribosomal protein L3)
- PDE4B (phosphodiesterase 4B)
- MGAT4C (MGAT4 family member C)
- IPO7 (importin 7)
- CUX1 (cut like homeobox 1)
- IGF2BP3 (insulin like growth factor 2 mRNA binding protein 3)
- ANK2 (ankyrin 2)
- VCAN (versican)
- EPHA5 (EPH receptor A5)
- CDH12 (cadherin 12)
- MYH9 (myosin heavy chain 9)
- MYO1D (myosin ID)
- ELF2 (E74 like ETS transcription factor 2)
- BCHE (butyrylcholinesterase)
- CEP192 (centrosomal protein 192)
- XPO1 (exportin 1)
- ROBO2 (roundabout guidance receptor 2)
- PPP1R9A (protein phosphatase 1 regulatory subunit 9A)
- RHOA (ras homolog family member A)
- TNRC6B (trinucleotide repeat containing adaptor 6B)
- DOCK1 (dedicator of cytokinesis 1)
- PPP4R1 (protein phosphatase 4 regulatory subunit 1)
- MTCL1 (microtubule crosslinking factor 1)
- TNRC18 (trinucleotide repeat containing 18)
- ARID1B (AT-rich interaction domain 1B)
- TRIO (trio Rho guanine nucleotide exchange factor)
- SEMA3C (semaphorin 3C)
- HDGF (heparin binding growth factor)
- MCL1 (MCL1 apoptosis regulator, BCL2 family member)
- MBNL1 (muscleblind like splicing regulator 1)
- SET (SET nuclear proto-oncogene)
- AKAP13 (A-kinase anchoring protein 13)
- PKM (pyruvate kinase M1/2)
- PTK2 (protein tyrosine kinase 2)
- KCNQ5 (potassium voltage-gated channel subfamily Q member 5)
- MYL6 (myosin light chain 6)
- EHBP1 (EH domain binding protein 1)
- R3HDM2 (R3H domain containing 2)
- PTPRZ1 (protein tyrosine phosphatase receptor type Z1)
- RSF1 (remodeling and spacing factor 1)
- UBA2 (ubiquitin like modifier activating enzyme 2)
- RERE (arginine-glutamic acid dipeptide repeats)
- CPOX (coproporphyrinogen oxidase)
- STAT1 (signal transducer and activator of transcription 1)
- HNRNPA3 (heterogeneous nuclear ribonucleoprotein A3)
- HNRNPM (heterogeneous nuclear ribonucleoprotein M)
- ZEB1 (zinc finger E-box binding homeobox 1)
- YWHAG (tyrosine 3-monooxygenase/tryptophan 5-monooxygenase activation protein gamma)

Decreased expression (100):
- GAPDH (glyceraldehyde-3-phosphate dehydrogenase)
- VIM (vimentin)
- SLC38A2 (solute carrier family 38 member 2)
- TMSB10 (thymosin beta 10)
- CELF2 (CUGBP Elav-like family member 2)
- STARD4 (StAR related lipid transfer domain containing 4)
- ZBTB20 (zinc finger and BTB domain containing 20)
- DST (dystonin)
- TEAD1 (TEA domain transcription factor 1)
- ATP5F1B (ATP synthase F1 subunit beta)
- RAB7A (RAB7A, member RAS oncogene family)
- AREG (amphiregulin)
- BIRC3 (baculoviral IAP repeat containing 3)
- MYL12B (myosin light chain 12B)
- PFN1 (profilin 1)
- DDX5 (DEAD-box helicase 5)
- PCDH7 (protocadherin 7)
- BIRC2 (baculoviral IAP repeat containing 2)
- MYPN (myopalladin)
- ERBIN (erbb2 interacting protein)
- LRPPRC (leucine rich pentatricopeptide repeat containing)
- EDN1 (endothelin 1)
- ARL6IP1 (ARL6 interacting reticulophagy regulator 1)
- SLC7A11 (solute carrier family 7 member 11)
- NABP1 (nucleic acid binding protein 1)
- RPLP0 (ribosomal protein lateral stalk subunit P0)
- TPI1 (triosephosphate isomerase 1)
- PHLDA1 (pleckstrin homology like domain family A member 1)
- ZNF804A (zinc finger protein 804A)
- HDAC9 (histone deacetylase 9)
- TAF1D (TATA-box binding protein associated factor, RNA polymerase I subunit D)
- SYT1 (synaptotagmin 1)
- DLC1 (DLC1 Rho GTPase activating protein)
- U2SURP (U2 snRNP associated SURP domain containing)
- EIF1 (eukaryotic translation initiation factor 1)
- TENM3 (teneurin transmembrane protein 3)
- ADGRG6 (adhesion G protein-coupled receptor G6)
- CXADR (CXADR cell adhesion molecule)
- DHX36 (DEAH-box helicase 36)
- CMSS1 (cms1 ribosomal small subunit homolog)
- TSC22D2 (TSC22 domain family member 2)
- PABPC1 (poly(A) binding protein cytoplasmic 1)
- ZNF217 (zinc finger protein 217)
- PLK2 (polo like kinase 2)
- CLDN1 (claudin 1)
- KLF6 (KLF transcription factor 6)
- LOC112694756 (uncharaterized LOC112694756)
- RPL32 (ribosomal protein L32)
- RAB1A (RAB1A, member RAS oncogene family)
- CCDC88A (coiled-coil and HOOK domain protein 88A)
- KDM5A (lysine demethylase 5A)
- RPL26 (ribosomal protein L26)
- RPL18 (ribosomal protein L18)
- NAP1L1 (nucleosome assembly protein 1 like 1)
- ECT2 (epithelial cell transforming 2)
- EGR1 (early growth response 1)
- CCN2 (cellular communication network factor 2)
- SEMA3A (semaphorin 3A)
- NUP98 (nucleoporin 98 and 96 precursor)
- OXR1 (oxidation resistance 1)
- PCNP (PEST proteolytic signal containing nuclear protein)
- GARS1 (glycyl-tRNA synthetase 1)
- POU2F1 (POU class 2 homeobox 1)
- ARL5B (ARF like GTPase 5B)
- USP15 (ubiquitin specific peptidase 15)
- SEC62 (SEC62 preprotein translocation factor)
- SETD5 (SET domain containing 5)
- AFF4 (ALF transcription elongation factor 4)
- RPL12 (ribosomal protein L12)
- ELP4 (elongator acetyltransferase complex subunit 4)
- YBX3 (Y-box binding protein 3)
- BRWD1 (bromodomain and WD repeat domain containing 1)
- TMBIM6 (transmembrane BAX inhibitor motif containing 6)
- TAX1BP1 (Tax1 binding protein 1)
- TBL1XR1 (TBL1X/Y related 1)
- RBM39 (RNA binding motif protein 39)
- NFAT5 (nuclear factor of activated T cells 5)
- RB1CC1 (RB1 inducible coiled-coil 1)
- EIF4G3 (eukaryotic translation initiation factor 4 gamma 3)
- MON2 (MON2 regulator of endosome-to-Golgi trafficking)
- RPL8 (ribosomal protein L8)
- XRCC5 (X-ray repair cross complementing 5)
- CLPTM1L (CLPTM1 like)
- HMGA1 (high mobility group AT-hook 1)
- ASTN2 (astrotactin 2)
- BIRC6 (baculoviral IAP repeat containing 6)
- ZFP91 (ZFP91 zinc finger protein, atypical E3 ubiquitin ligase)
- MPG (N-methylpurine DNA glycosylase)
- VDAC1 (voltage dependent anion channel 1)
- VAPA (VAMP associated protein A)
- DUSP6 (dual specificity phosphatase 6)
- LDHA (lactate dehydrogenase A)
- SPDYA (speedy/RINGO cell cycle regulator family member A)
- HERC4 (HECT and RLD domain containing E3 ubiquitin protein ligase 4)
- PPP6R3 (protein phosphatase 6 regulatory subunit 3)
- WASF2 (WASP family member 2)
- OSBPL8 (oxysterol binding protein like 8)
- PPP2R2A (protein phosphatase 2 regulatory subunit Balpha)
- NCEH1 (neutral cholesterol ester hydrolase 1)
- CNRIP1 (cannabinoid receptor interacting protein 1)
